PIR KD human GSE17551 sample 2756
Homo sapiens, Enrichr library Gene Perturbations from GEO

Study: GSE17551
Set type: genes differentially expressed after knockdown, knockout, mutation or overexpression of the named gene
Resource: http://www.ncbi.nlm.nih.gov/geo/

Up-regulated or higher (241):
HTRA1, FXYD5, FGFBP2, PLA1A, NPTN, CREG1, MICA, TIMP1, GALNT7, SRPX, RPL36A, COL1A2, NQO1, PLXNB2, CDKN1A, NME4, TNFSF13B, TYRP1, GADD45A, SHISA5, RPL34, SCRG1, RPL41, ITGA6, ADM,
MFSD12, PROS1, SPP1, ANXA1, SRP14, ENO2, GSTM3, LINC00520, MT-ND4, DCAF6, RPN2, TAF7, SEMA3C, BEX3, TUBB3, MT-ATP6, NPC2, C14orf119, SLC2A3, ZNF106, SSR4, DCTN6, CD109, NEU1, PNRC1,
NPTX1, NBL1, PON2, ARL6IP5, SH3BGRL3, TXNIP, FAM162A, UPP1, RPL36, SPARCL1, HTR2B, NOMO2, LAMTOR5, UBC, PSMB5, UQCRQ, TUBA1A, BST2, FAU, ATP6V1A, GAPDH, RPS15, IFITM3, NDRG1, NDUFA3,
RTL8C, TMEM147, CST3, PLOD3, FTH1, FTL, NDUFA13, SH2B3, GNG11, TF, BLCAP, ANXA2, ATOX1, RPL8, COL4A1, HLA-C, GALNT2, MT-ND2, TPI1, GNAS, ATP6V1G1, S100A16, STXBP1, RPL32, NAT14,
MT-CO1, CTSK, LAPTM4A, POLR2L, LIF, IFITM2, ATP6V0C, RNF182, RTN4, BCL2A1, ANXA2P2, RHOC, BAMBI, RAB10, TRIB2, PLOD1, YWHAG, TBCB, BLOC1S2, HNRNPA3, GABARAP, PTTG1IP, SLC7A5, ACTB, DYNLT3,
CALU, TMSB10, ATP6AP1, FCRLA, OPN3, PCDHGA9, FAP, SLC2A14, ITGA5, RNF128, NFE2L1, EEF2, TUBB6, CHMP2A, ALDOA, FLRT3, PEBP1, GARS1, TM9SF2, MLLT11, CYB5R3, HLA-B, S100A6, MMP14, SH3BGRL,
CDH19, PCDHB5, ICAM1, SPRY2, DDIT4, RABAC1, DDOST, SELENOW, MICB, HYOU1, SCARB2, GDI1, IGFBP2, MT-CO2, H3P6, MMP1, SPPL2A, OST4, CD276, SNURF, CLPTM1L, ACADVL, P4HB, ATP6V0E1, VIM,
DYNLT1, ATP6V1F, VEGFA, GPI, UGCG, UBA1, H2BC12, IGFBP5, GDF15, LGALS3BP, NDUFS5, VCAN, MIF, ATP6V0B, CLSTN1, APOD, CD99, PNMA1, DCT, RGS2, WSB2, TIMP3, CFL1, RPS5, VPS25,
PSAP, BCHE, CSTB, FKBP9, OAZ1, DYNC1I2, GNG5, MAD1L1, RNASEK, LGALS1, SLC1A4, NEAT1, ADAMTS1, CADM1, RPS19, CD55, AP2M1, P4HA1, PRNP, FUCA2, PKM, COL15A1, LOXL3, LIPA, GPX1,
GPNMB, RND3, MYDGF, IFNGR2, RCAN1, CCND1, FN1, GABARAPL2, NICOL1, SLC20A1, HPCAL1, SERPINH1, PTPRO, RPS27L, PCDHB10, TMEM59

Down-regulated or lower (359):
CDKN3, GNG12, MREG, DPYSL2, UHRF1, PRC1, TUBA1B, GBE1, LBR, LAMB1, KARS1, TK1, PLS3, MYH10, APOC1, PPA1, FABP7, EEF1B2, ATP5F1E, ANP32B, HMGB2, SLBP, BNIP3L, TMEM14B, MT2A,
CPOX, GNPDA1, RPS3, MSN, SRSF2, P3H2, GTF3A, SNX3, MAPRE1, UBA2, TMEM14C, MT1E, PSRC1, TMA7, RPL3, RPS7, PITPNB, NPM1, LDLRAD3, LAPTM4B, UBE2C, MCM7, KIF11, DAZAP2, RRM1,
RPS9, ACAT2, MDH1, MCM5, RPS8, RPL35, TOMM5, SSR2, MT1HL1, SNRPB2, H2AZ1, C1D, CLCN3, TBCA, NUF2, PLN, SNX10, AP3S1, RFC2, PSMD2, TMEM97, DCPH1, TYMS, USP1, OIP5-AS1,
NDC80, SUMO2, TPRKB, AFG3L2, MRPS24, ADI1, TIMP2, RPL22L1, ITIH5, SPC25, CDKN2C, TRA2B, HMMR, IRF2BPL, NCAPG2, MELK, RCC2, APOBEC3B, HAUS1, FZD6, SRP9, DDB2, FEN1, PARP1, KPNA2,
AKAP12, MSMO1, H2AZ2, AURKA, B4GALT6, CCT4, STRADB, CEP55, DLGAP5, UBE2S, NAP1L1, HMGN2, HSPA8, HK1, RCN1, ADSL, SH3BP5, RPLP0P6, SLC25A5, LAMP1, PCNA, VDAC2, RPS2, TNFRSF21, PHB2,
CTHRC1, CLIC4, PRR11, TRIP13, RPL15, SNRPD3, TPX2, NAE1, HPS5, RPL7, ENOPH1, SNRPB, TXNDC12, RPLP0, SNRPG, ANP32E, GGH, TCEAL9, KIF2C, PTMA, RAN, MORF4L1, ATP5F1A, PSMG1, EIF4A3,
SEPTIN10, BFAR, LOXL4, RAD21, ETFA, CHCHD2, RPL4, EIF4H, SMC4, ATP5F1B, CENPA, RNASEH2A, PACSIN2, EXOSC8, MMADHC, RPS25, SLC25A6, NUCLEOLIN, DSTN, CCT2, SELENOF, HNRNPC, MT1X, CKS1B, MCM6,
LRATD2, HSPE1, LSM5, VDAC3, TMSB15A, ALDH1A3, DUT, RUVBL1, EIF3CL, GGCT, SAR1A, CDC20, VRK1, PLP1, ACADM, RFC3, MRPL3, PSME1, CYTL1, RUMY4, RBBP7, IFI16, HNRNPA1, HNRNPA2B1, DDX39A,
MTHFD1, CBX1, ROBO1, SLC35A1, RPA3, SERBP1, CRNDE, MIR1244-3, CBX3, CYP51A1, SACK1D, HSPH1, LUZP6, UQCRFS1, PPP1CC, NDUFB5, CNIH1, CCNC, GLO1, LDHB, DPM1, DEK, SCD, RAP1B, ALDH9A1,
RPL10A, DEPDC1, NARS1, GINS1, IGFBP3, TMEM123, SRSF3, CCT6A, DTL, SNRPD1, PSMB4, CSE1L, RRM2, C1QBP, SNHG16, NDUFB9, RPL6, SDC3, DBF4, HAT1, COMMD1, RPSA, ATP5MC3, MIMS1, DNAJB11,
WDR82, CA12, RRP1B, RPL11, MAD2L1, RPL5, TMX1, GMNN, CCT7, PHGDH, C6orf120, ILF2, GAS2L3, ITGB3BP, FANCL, RPL22, TOP2A, ACTG1, PDHB, NSA2, POGLUT2, EIF3L, HMGB1, VTI1B, PABPC4,
ODC1, SSR3, PABPC3, SAAL1, GNPTAB, HMGN3, RPL7A, KIF14, FZD7, BUB1B, HMGN1, PSMC5, NUCKS1, MICOS10, UBE2T, RTRAF, ZWINT, HSP90AB1, BTF3, FBL, NUSAP1, PCLAF, UXS1, ZNF367, ATP5MG,
PTGES3, CTNNAL1, MCM3, RELL1, RACGAP1, RFC4, SLC39A6, ADD3, PIR, CENPW, ATP5PF, GTF3C6, EIF3E, IER3IP1, HSPD1, CYCS, CIAO2A, NUP35, ANLN, PTTG1, PBK, PSME2, IMPDH2, RPL18, PSMB7,
DNMT1, RPS26, ATP5PD, AP2S1, HSP90AA1, RPL27, RPL26, SEC11A, DYNLL1, ARHGEF3, APEX1, CYC1, NDUFV2, ATP5F1C, CCNB1, CDK1, DBI, TRMT5, CNIH3, PSMG2, ARL6IP1, RAB38, PPT1, CSRP1, CKS2,
PCMT1, OSBPL9, SNAI2, DHCR24, MGP, COX4I1, NRAS, CS, SHCBP1
